pizotifen
Homo sapiens, DSigDB

Evidence: expression signature from Connectivity Map microarrays

Down in HL60 cells (1):
- IL24 (interleukin 24)

Up in MCF7 cells (4):
- ATF3 (activating transcription factor 3)
- EGR1 (early growth response 1)
- GDF15 (growth differentiation factor 15)
- MAFF (MAF bZIP transcription factor F)

Down in PC3 cells (5):
- CYP1B1 (cytochrome P450 family 1 subfamily B member 1)
- F2RL1 (F2R like trypsin receptor 1)
- MAP2K6 (mitogen-activated protein kinase kinase 6)
- OTULINL (OTU deubiquitinase with linear linkage specificity like)
- HOXA10 (homeobox A10)

Up in PC3 cells (48):
ADRB2, AMIGO2, BIRC3, C1orf116, CCN1, CDKN1A, CXCL1, CXCL2, CXCL3, CXCL6, CXCL8, DDIT3, DDIT4, DENND3, DNAJB9, DNAJC3, DUSP5, GPR176, GPRC5B, HDAC9, HERPUD1, HSPA5, ICAM1, IL23A, IL6,
IL7R, INAVA, INHBA, MMP13, NAV3, NFKB2, NFKBIA, PAWR, PTGS2, PTX3, SDF2L1, SEL1L, SLC7A11, SNAPC1, SQSTM1, STC2, TGFB2, TNFAIP3, TNIP1, TRIB3, TRIO, UGCG, WIPI1
